Gene set: GSE120612 7 V 0 ETOPOSIDE HUMAN
Species: Homo sapiens
Database: Enrichr library RummaGEO DrugPerturbations 2025
Study: GSE120612
Set type: genes differentially expressed after treatment with a drug or compound
Resource: https://rummageo.com/

Up-regulated or higher (1329):
PLSCR1 BCL6B TRIM73 NFKBIA PNLDC1 KANK3 NEIL2 MAN2A2 LIN7A LOXL4 SORL1 C2orf92 CSRNP2 BTG3 TTLL3 GEN1 GRHL3 LOC107987479 TP53INP1 PLEK REL MC1R ENOSF1 ADGRG1 TSPYL2
DSCAM FBLN7 GOLGB1 SHISA4 EBI3 TREML2 LRRN2 EGR3 PRODH TBX4 ITGAM MLYCD NINJ1 OGFRL1 IGFBP4 NCAPH2 SRSF8 MCF2L2 KMT2A PHPT1 FDXR BMF NPIPB13 MAFF SLAMF1
KRI1 MDM2 SLC27A1 COL4A1 POMZP3 LTB4R DOCK10 MCL1 AMN PLXNB1 LTB4R2 DUSP16 CD82 GPD1 WNT10B NBPF10 KCNK10 CD40 GSG1L WDR47 SEC14L2 ZFYVE19 AKAP17A ASNS RIN1
NKTR MUTYH CPT1C LIF D2HGDH PPP1R14A HAUS5 ACAP3 STARD5 CAPRIN2 IRF1 ARHGAP33 CYP2E1 ZFP36 LHX4 MICAL1 UNC119 C1orf216 GARIN4 CAMTA2 DMTF1 CRELD2 TANK WASHC1 TICAM1
ITFG2 ZNFX1 MTOR ATG16L2 NFE2L3 SEC31B RAB17 MTUS2 GALNT9 KIFC2 SMIM5 LRRC7 LOC102724023 LRRC26 SAP30BP IQCN BSDC1 CEP164 LUC7L FANCA YJEFN3 IFIT3 FIZ1 CDIP1 NCR3LG1
UNK EPHA2 FAT1 NDUFAF6 DHRS2 CFAP70 NRG4 PGF GABBR2 ELAPOR1 HIVEP3 MYH3 TP53I3 ERV3-1 DDX11 LAPTM5 RSRP1 CYSRT1 CCHCR1 SCART1 SLC30A1 AMY2B COLGALT2 HEMK1 TTR
MED12 IL21R LRCH4 ABCB9 POLM NRP2 NBPF11 DGAT1 NFKBIB CEP192 ANK1 MAPK11 RELB LMOD1 HSD17B7 CEMIP2 DRAM1 UBAP1L HAPLN3 LMAN1L STAT3 NEB HEXIM1 FILIP1L LAMB1
TPPP CERS6 PPAN-P2RY11 ANKRD36 RGS8 GAL3ST4 LACC1 ADM2 INHBE ARRDC4 RBPMS RSRC2 DALRD3 PCDHGA5 TRMU CDK3 TMEM178B NFATC2IP MBD6 TLNRD1 KCND1 CUL9 CRYGS MYSM1 NDRG1
E2F7 MUS81 DCP1B BMP1 WNK4 AMDHD1 TRIM66 EIF1 RASL11A FMNL3 NTN1 SPRED3 ISCU NTPCR HLA-F CLASRP FAM167A CDK5RAP3 SYNE2 PROKR1 ZFHX2 NMNAT3 CYP4F2 GMPPB ARMC5
FAM13C RUBCNL APOBEC3C CELSR3 SPATC1 TM7SF2 TUBGCP6 SZT2 ADAM32 FYRD1 MMP28 BEST1 ZNF594 GOLGA8B DENND2D C1orf162 PNPLA7 PPM1D NDOR1 ZNF333 SLC25A45 HAS3 SUPT6H ADORA2A FKRP
SMOX ZNF211 ZBTB48 GLTPD2 CPNE2 SLC12A7 HSPA1B ZNF37A PLAU POLE NLRP4 TNFRSF10A ADAMTS17 WDR11 MSGN1 TGFBI LTA JUND C5AR1 STK17A MYBPHL FOXD4L1 LYST ULBP2 LRRC37A3
MRPS25 TGM1 APOBEC3G SPOCK2 SLC25A34 PPP1R15A MGAT5B NLGN2 TNFRSF6B FCRL5 AGAP9 IL32 SEPSECS SPDYE6 P2RX1 LOXL3 RGS16 PIK3IP1 MROH1 ADAMTS15 PABPC1L CDH15 GRIN2C DND1 ARID5A
MON2 GPC2 CUX2 KRTAP10-6 CSNK1G2 RNASEH2A APOBEC3H MASP2 HELZ2 DRC5 DTX4 SIDT2 CELF6 ALOX5 TPGS1 TRIB3 PDCD11 SMPD3 DSE FOSL2 ADGRF3 C1orf159 STC2 ETF1 TIGAR
STRIP2 ZMIZ2 C1QTNF4 EDA2R GPX1 ZNF460 STAT6 IZUMO4 SACK1E HES2 NBPF8 PAPLN CIC TNFRSF10B RBM5 NPIPB6 ANKRD36C MMP2 OSCAR SLC2A9 DNAH1 JUN DNM1 BSN EFCAB8
ZMAT1 GADD45A CEACAM1 ERP27 MAN2C1 CD80 NBPF20 EPPK1 PANK2 LMBR1 CA2 COX19 C11orf24 CCDC93 APLF PNRC1 CRABP2 PRDM1 ANKRA2 TMEM45A RPAP2 NFKB2 PILRB PCYOX1L LRRC37A2
FAM53C TNFSF4 ASPSCR1 ZNF83 CCL4L2 SLC12A4 INAFM1 NBEAL2 DQX1 NFIL3 IKZF3 SLC7A11 NOTCH1 PNKD VWCE CCDC150 IFRD1 NFKBIE CENPT CD70 INTS6L HLA-A ZNF621 GADD45G H2BC21
NFAT5 WHRN MYO15B TUBB3 HRNR ANKRD65 LIMD2 CATSPERQ PLK3 PJVK DDIT4 ANO9 ACSF3 LYG1 SHB ACAD11 FAM156A NOTCH2 ADAMTSL4 PMS2 SMG1 WDR59 ZC3H7A CTSH NADSYN1
KRTAP5-2 ZNF839 TSTD2 KLHL38 RASSF2 METAP1D TMEM88 EML6 THSD4 AGAP6 ZNF132 TRIM56 STK4 ZC3H6 TMEM210 NISCH ZZEF1 NDUFAF8 TTYH3 PTCH1 IKBKB ZSWIM8 TCIRG1 C1QTNF6 CHRNA4
COL7A1 PAQR6 SPPL2B SERTAD1 TMEM259 KRTAP5-3 LGALS1 MTSS1 BRD2 RHOT2 NR4A3 HLA-DRB4 FOS FBXW4 IL2RG PHLDB3 OR4F17 GRIPAP1 AGAP5 ALS2CL PMAIP1 VARS2 CHRFAM7A GASK1A NBPF19
ARK2C FXYD2 RPS6KL1 OR13A1 ARHGEF40 MAST4 ADAM8 POPDC2 XIRP1 GDF15 KRABD2 ZNF331 GABRR2 CDK11A SLFNL1 CYTH1 PIM2 ABCA2 NCOR2 DPP7 APOBEC3D RASIP1 PRSS53 CSKMT ECE1
KLF2 TRIM39 SAC3D1 ADAMTS7 VPS13C PTGS1 KREMEN2 KMT2B HLA-B CSRP1 CCDC157 EIF4A2 GALNT11 MKNK2 RECQL5 RAPGEFL1 LFNG CETP HSP90B1 CBLN3 VWA7 ZNF385A C11orf96 ADAMTS10 PTGER4
CFAP20DC SUPT7L ZBTB40 NLGN3 ZDHHC11 MDN1 ZNF335 AP5Z1 CEL CFAP92 SWAP70 DENND2B DMPK HCN4 DUX4 NEU3 KNDC1 LAMP3 CALML6 TNFAIP3 WDR62 RAD52 TNFRSF4 CEP95 ELMO3
TREML1 TRIM55 SIRAL2 CLDN15 TREM1 CSAD NANOS2 SCN11A NEK8 SMTN UBALD2 CYB561 WSB1 FSTL3 WHR1 SPNS1 BSCL2 PHLDA1 CCL2 PRKAB1 ZXDC GRIK5 LIME1 KEL TOB1
CSPG5 TMIE ZNF561 TP53INP2 HSD3B7 PIEZO1 ZNF444 HR GRIN3B HLA-DRA MEX3C TSPOAP1 POLK MYEOV OR52N4 GP6 SERPINE1 PHYKPL RECQL4 CHTF8 C1D STK11IP PTCH2 LOC102724428 LONP1
ERN1 TRIM32 KRTAP5-7 FAN1 ZFTA EPS8L2 ZYX CCNL1 NBPF12 MACO1 BHLHE40 KIF7 CFLAR MXD1 ORAI3 PGGHG ARHGEF3 SLC8A2 AOC3 CPLANE1 NKAIN4 ABTB2 ACP2 TMEM229B NPAS2
FHIP2B HUWE1 PRDM2 LZTS3 ZNF202 ABCC10 PRKRIP1 SPRN BTG2 RASSF1 FEM1C AKT1S1 SMIM38 SH3PXD2A KCNC4 FNBP4 CHI3L2 PLXNA3 SNAPC4 CRIP2 MEPCE SECISBP2 KDR ZKSCAN1 NHSL1
NPIPB5 ITGB3 DUSP2 EIF2AK3 PGA3 TNFSF9 LEAP2 KSR1 DDX39B PSMC3IP GOLGA8N A1BG PODXL2 TAS2R4 CPT1B CUEDC1 C1QTNF1 SPRY4 ADRB1 ATF3 COLQ ADAMTS14 ASTL KLLN RUSF1
SPDYE2B CEBPB ZNF337 ZNF497 PLEKHG1 ACER2 KMT2C RGL2 INPP5J ZNF655 H1-10 MORN1 IL23A DTNA PHKA1 STARD4 NPIPB3 SIRT7 COL11A2 COL1A1 ABCA4 ATXN7L2 TNF RHOB TAGLN
HSPG2 XPC KDM6B MIPOL1 DRAXIN INO80D GARIN1A MZB1 DDB2 ANKHD1-EIF4EBP3 DUOX2 SLC35A4 NFKB1 AHI1 ZNF195 NECAB3 MTG1 BAX SMARCA1 MSANTD2 CD226 ZBTB5 POU2F2 ADAM11 ITIH3
TMEM217 UBR4 IER2 ICAM1 EGR2 ZNF66 CCDC154 TNFRSF9 PGA4 DCAF8 ARHGAP9 MYO1A SGK1 STX16 PTPN7 MYH16 SLC9A5 TEX14 PMFBP1 DDIT3 BLOC1S2 PYGM MATCAP1 PCDH12 ECM1
FCGBP UNC5CL IQGAP3 VAMP1 PILRA GALC NFKBID SLC44A5 DDX59 CCDC17 INTU RHBDL1 CYTH2 BIRC7 AK1 KLF10 ZGLP1 SYTL1 CYP27B1 RETSAT ACTA2 SGIP1 RRM2B DNASE1L2 RNF213
TRIM38 PLCXD2 ARVCF CNTRL NPIPA9 ALDH16A1 ZFP90 EEF1D AOC2 CROCC CCS IL4I1 KCNJ14 MAMDC4 TAC3 IL18RAP ZNF589 HDAC6 PLEKHG6 DXO FBXO10 NEIL1 CDKL5 GUCA1B MMP14
SCAF1 ADAM19 CEP295NL ADGRA2 ZNF79 SLC6A3 LRRC15 CD83 WNT9A GPRASP1 IL1B PPL HERC1 PCNT IER5L DYNC1LI2 BBC3 ZNF646 ZFP36L1 ANKRD37 OAS3 MAPK8IP2 PARP6 SGPP2 PEAK1
NABP1 TMEM175 FAM110A RYR3 SAMD12 PDPK1 BTN2A1 ARTN PRSS27 LOC102724560 TANC1 ZNF397 CLK4 PHF24 DOP1A CYRIA CCL1 UMODL1 NPHP4 ASIC3 SLC2A6 PLCD3 TLX2 SAMD4A MSH5
MAN2B1 NR4A1 RSPH4A TF HLA-DRB1 WHAMM DUOXA1 VASN PDGFA TBC1D3K AJM1 SESN1 CYTH4 IBA57 NAIP SRPK3 LZTR1 FBXL6 GOLGA8A TRAF1 CHAC1 ZBTB17 SCRIB OBSCN CCDC174
PRAM1 BTAF1 CCDC180 CCR7 NFE2L2 PPP1R14C TEPSIN PRAG1 MAP3K8 DUSP5 TNRC18 SESN3 TYK2 EI24 ACTMAP MAB21L3 EFCAB12 TRAF4 HLA-DRB3 ANKS3 DYRK1B JMJD7-PLA2G4B FN3K KCTD13 OSBPL3
EDN2 PANO1 TNIP1 MPP3 SEMA7A ITIH4 SPNS2 POLH SRRM2 DHX58 SDCBP2 PPP1R10 USP29 DUSP10 KLC1 CEP85L SMG9 VILL MCC MYMX OSBPL7 CAPN3 MPEG1 GNMT CROT
MICA PDE1B GADD45B RILPL1 KCNN4 HLA-DQA1 KIF21B COLEC11 SCYL3 GPATCH2L NBPF26 NPIPB7 BRD1 CCNL2 PHF1 AGRN TAF1C INKA2 ALLC LRIG1 NKD2 FASN CPLX3 ANKMY1 DNASE1
LENG9 VGF PLXNA1 BIRC3 FOSL1 ZNF862 ZNF514 APLP2 EFNB1 PIM3 TBC1D17 PLEKHO2 PRKD2 HLA-DQB2 SBF1 DDR1 ABCB4 FOSB PTPRE TRIP6 SAFB2 NPIPA2 ENO3 CHKB DENND6B
LAMA4 LMF2 COL20A1 SLC4A11 DISP3 COL27A1 SLC23A1 NIBAN3 MIB2 GABBR1 IP6K2 NPIPB12 GRM2 PPFIA4 FBF1 SLC3A2 SPTBN5 HLA-DMB PLEKHA1 NBEAL1 TENT5C VAV2 BCL3 GTF2IRD2B HEXD
ZDHHC11B INAVA DUSP15 LCAT LGMN FAM240C JAK3 ARL17B DNAJB11 NECTIN4 FTCD GPR137 NATD1 NUDT17 RSKR MANF IER5 ICAM5 NPEPL1 MAP3K14 COL5A1 IL9R EGR4 FBXO22 PDE4B
DHX38 LY6G5B CASP7 GPHRB SLC9A8 ICOSLG SLC6A9 SESN2 CCDC57 CSPG4 SFI1 TPH1 BTBD19 THSD1 NBPF14 RHEX PLCXD1 IFIH1 PLK2 FRMD4A FAM193B BTG1 IRF7 MOGAT3 ITPRIP
HERPUD1 TRIM3 CD69 TP53I11 SLCO2B1 PNPLA2 IKBIP RPS27L FAM135B CASZ1 PKD1 CPEB2 SGSM2 ZC3H12A FGFR4 LY6G5C TELO2 CDC42EP3 NPIPB2 TFPI KCNAB3 YJU2B CSTF3 NXF1 ISYNA1
ZNF789 HIVEP1 TSSK4 MFGE8 GGT1 SIGLEC5 IL3RA ZNF513 TMEM44 MVD IRGQ CCDC14 SYTL3 C1S LDLR TRIM22 GORAB GPRIN1 GSDMB SYNE4 CILP2 HECTD4 SEMA3B WNT10A POLR2J3
MORC4 NPL SLC1A3 ZNF761 COL4A2 PLXNB2 NPIPB4 GAK CHRNA6 GPR156 DNHD1 RNF19B IGSF10 CBX4 LILRB4 TEP1 STARD9 CCL3 SCNN1D ZNF563 CYLD NOPCHAP1 CPNE7 FN1 TNFRSF10D
BTN2A2 ANKRD36B NPY ARHGEF25 MEGF8 CCL4 GGCX SULF2 HECA PLGLB1 AEN APOL3 ARHGAP4 LTO1 ZMAT3 CPEB4 MELTF PCNX2 C20orf204 L3MBTL1 SPACA4 PPP1R12C WDR90 CPXM2 DLX2
HOOK2 UNC13A MRPL49 RND1 RRAD RTEL1 GTF2B CYB561A3 BMP8A LSMEM1 ABCC2 AMER1 CDPF1 MYL5 WDR27 CATSPER2 CHTF18 ATRIP NFKBIZ CLCN6 EGFL8 MTCL2 SOCS1 ZBTB21 MEX3B
MYRIP SPATA31E1 IL18BP ATF5 CUL7 SLC20A1 PCED1A STOX2 APBA3 PRR22 MS4A4E FBXL15 SPATA31H1 COQ4 FAM229A SKI TRIOBP OCRL APOBEC3F EME2 SORCS2 SPDYE16 RNF44 GLYCTK NOTCH2NLB
ERVW-1 TNXB PARP10 ZNF692 OVGP1 MTO1 C19orf81 TP73 CSF1 OGT FAM222A SDK1 TMEM63B SELENOO IGFBP2 LENG8 EGR1 AMH CFAP44 GNA15 PLA2G4B DNAJB2 RPL36 ABCC5 PIDD1
TRAPPC14 KLF6 HSPA5 RABGGTA STARD10 FGD2 AGER CACNB2 GP5 VEGFA CCDC194 PIGG QRICH2 FCER2 MZF1 UBXN11 KCNJ2 CXCL10 DUS3L CNRIP1 IDUA NFASC ISG20 SLC25A25 PHLDA3
ADCK5 C4B HYOU1 IER3 SLC1A4 MYH15 HLA-C PGPEP1 C3orf62 IL22RA1 SUOX CIITA MROH6 SLC9A1 SHANK2 ATP2A1 ZFHX3 CCDC92 TRIAP1 CLBA1 TSPYL6 DNMT3B PNN TNFRSF10C CARS1
JCAD ARHGEF10 HYPK STAG3 PLA2G4C HERC2 GCNA NPIPB15 SPMIP9 CRELD1 ZNF707 ZNG1F PRR14 MYRFL TPM2 TSGA10 ADARB2 CHST6 REC8 NFATC2 SMOC1 CYP4F3 SPG7 IL11RA HMGCS1
MYO1E TMPRSS6 ITGA10 CYP2D7 CHRNA10 SLC38A1 MUC20 ZNF547 DOK7 CST4 OPTN PCDHA4 DYNLT4 CENATAC DPEP1 MSX1 CDK10 GP1BA REX1BD C2CD3 SUGP2 SLC16A6 IGF2R FASTK TSNAXIP1
KMT2D GPR68 ZNF425 ENC1

Down-regulated or lower (1546):
AASDHPPT, ABCB10, ABCD3, ABCE1, ABCG1, ABHD13, ABHD15, ABHD17B, ABHD17C, ABI1, ABI2, ABRACL, ABRAXAS1, ACAA2, ACADM, ACAP2, ACLY, ACSL3, ACSL4, ACSM3, ACTL6A, ACTR2, ACTR3, ACTR6, ADAM10,
ADD1, ADD2, ADD3, ADH5, ADNP, ADPRHL1, ADSL, ADSS2, AFF1, AGAP1, AGFG1, AGPAT5, AGPS, AHSA1, AIDA, AIFM1, AK1, AK2, AK3, AK4, AKNA, AKT1, ALDH18A1, ALDH1B1, ALDH3A2,
ALDH5A1, ANKRD28, ANLN, ANP32A, ANP32B, ANP32E, ANXA6, AP1AR, AP1B1, AP1S2, AP2B1, AP3B1, AP3M1, AP3S1, APBB1IP, APBB2, APCDD1, APEH, APEX1, API5, APP, APPL1, ARHGAP11A, ARHGAP15, ARHGAP17,
ARHGAP19, ARHGAP30, ARHGDIB, ARHGEF6, ARHGEF7, ARID5B, ARL15, ARL5A, ARL6IP1, ARL6IP5, ARL8B, ARLN, ARMC1, ARMC10, ARMH4, ARPC3, ARPC5, ARPP19, ARPP21, ARSK, ARTN, AS3MT, ASAH1, ASF1A, ASPM,
ATG3, ATG4C, ATIC, ATL2, ATL3, ATMIN, ATP11B, ATP11C, ATP1B3, ATP5F1A, ATP5F1B, ATP5F1C, ATP5MC3, ATP5PB, ATP5PO, ATP6V0E1, ATP6V1C1, ATP8A1, ATXN10, AURKA, AZIN1, B2M, B4GALT1, B4GAT1, BACH2,
BAG2, BAG4, BARD1, BAZ1A, BAZ1B, BBX, BCAS4, BCAT1, BCCIP, BCL2, BCL7A, BCLAF1, BCOR, BCR, BEND4, BEST3, BIRC5, BLK, BLNK, BNIP2, BNIP3L, BOLA2-SMG1P6, BPNT2, BRI3BP, BRIX1,
BRK1, BTBD1, BTF3L4, BTK, BTN3A3, BUB1, BUB1B, BUB3, BZW1, BZW2, C11orf58, C12orf75, C1QBP, C21orf91, C4orf46, C5orf15, C8orf33, C9orf78, CAB39, CACYBP, CALM1, CALM2, CALM3, CALU, CAND1,
CANX, CAP1, CAPN1, CAPRIN1, CAPZA1, CAPZA2, CARM1, CARNMT1, CASP6, CBFB, CBX3, CCDC117, CCDC6, CCDC69, CCDC91, CCNA2, CCNB1, CCNB2, CCNC, CCND3, CCNE2, CCNF, CCNI, CCNJ, CCSAP,
CCT2, CCT3, CCT4, CCT5, CCT6A, CCT7, CCT8, CD164, CD22, CD24, CD2AP, CD47, CD48, CD63, CD79B, CD81, CD9, CD96, CDC123, CDC20, CDC25B, CDC27, CDC42SE2, CDCA7, CDCA7L,
CDCA8, CDK1, CDK14, CDK2AP1, CDK4, CDK5, CDK6, CDKN1B, CDKN2C, CDKN3, CDV3, CDYL, CEBPZOS, CELF2, CENPA, CENPE, CENPF, CENPH, CEP20, CEP55, CERK, CERS6, CETN3, CFAP97, CFDP1,
CGGBP1, CHCHD3, CHD7, CHEK1, CHML, CHORDC1, CHRAC1, CHRDL1, CHST2, CIAO2A, CISD1, CISD2, CISD3, CKAP2, CKAP5, CKS1B, CKS2, CLEC14A, CLEC2D, CLMN, CLNS1A, CLPX, CLTC, CMPK1, CMSS1,
CMTM6, CMTM7, CNBP, CNIH1, CNOT6, CNOT6L, CNOT7, CNOT8, COASY, COMMD10, COMMD2, COMMD3-BMI1, COPG2, COPS2, COPS3, COPS4, CPNE3, CPSF2, CPSF3, CPSF6, CPT1A, CRLF3, CRYBG1, CRYZ, CS,
CSDE1, CSE1L, CSNK2A2, CTBP2, CTDSP2, CTDSPL2, CTNNAL1, CTPS1, CTSC, CUL1, CUL3, CUL4B, CUTA, CXXC5, CYB5B, CYCS, CYRIB, DARS1, DARS2, DAXX, DBF4, DBN1, DCAF12, DCAF13, DCK,
DCLRE1C, DCP2, DCPH1, DCUN1D1, DDHD2, DDIT4L, DDX3X, DDX46, DDX6, DEK, DENND6A, DENR, DEPDC1, DEPDC1B, DERA, DHFR, DHX15, DHX40, DHX9, DIAPH2, DIPK1A, DKC1, DLAT, DLGAP5, DNAJB14,
DNAJC5, DNAJC8, DNTT, DOCK11, DPEP2, DPY19L1, DPYSL2, DR1, DSCC1, DSTN, DTD2, DTX1, DYM, DYNC1I2, DYNC1LI1, DYRK2, DYRK3, EBF1, EBPL, ECI2, ECT2, EEF1A1, EEF1E1, EEIG2, EGLN1,
EID1, EIF1AX, EIF1AY, EIF2A, EIF2AK1, EIF2AK2, EIF2S1, EIF2S3, EIF3A, EIF3E, EIF3H, EIF3J, EIF3M, EIF4A1, EIF4B, EIF4E, EIF4G2, EIF5B, ELAVL1, ELF2, ELMO1, ELMOD2, ELOF1, ELOVL5, ELOVL6,
EMB, ENAH, ENG, ENO1, ENOPH1, EPB41, EPRS1, EPS15, ERAP2, ERBIN, ERCC6L, ERG, ERGIC1, ERGIC2, ERH, ERI1, ERO1A, ERP29, ESD, ETF1, ETFA, ETS1, ETS2, EVI2B, EXOC4,
EXOC5, EYA4, F2RL3, FABP5, FAF1, FAIM, FAM120A, FAM199X, FAM20B, FAM217B, FAM3C, FAM53B, FAM78A, FAR1, FARSB, FBXL4, FBXO45, FBXO7, FCF1, FCRLA, FEM1B, FEN1, FIGNL1, FKBP1A, FKBP3,
FKBP5, FLII, FLOT1, FLOT2, FMNL2, FMR1, FNBP1, FNBP1L, FOXJ3, FOXM1, FOXN2, FOXN3, FOXO1, FOXP1, FUBP1, FXR1, FYTTD1, G2E3, G3BP1, G3BP2, GAB2, GABPA, GALNT1, GALNT15, GALNT2,
GAPDH, GAR1, GART, GATAD2A, GBP4, GCLM, GCNT1, GCSAM, GCSH, GDI2, GDNF, GHITM, GID8, GIMAP2, GINS1, GINS2, GIT1, GLO1, GLRX, GLRX3, GLRX5, GLS2, GLYAT, GM2A, GMCL1,
GMFB, GMPS, GNA12, GNA13, GNAI1, GNAI2, GNAI3, GNB1, GNB4, GNG10, GNG2, GNG7, GNPDA1, GNPNAT1, GOLM1, GOLM2, GOLT1B, GOT2, GPATCH11, GPBP1L1, GPD1L, GPER1, GPR155, GPR174, GPR180,
GPRIN1, GPSM2, GRB2, GRID1, GRK2, GRK6, GRSF1, GSPT1, GSR, GTF2A1, GTF2A2, GTF2F2, GTF2I, H2AZ1, H2AZ2, H3-3B, HACD3, HADHA, HADHB, HAT1, HAUS1, HAUS6, HBS1L, HDAC1, HDAC2,
HDDC2, HDGF, HDGFL3, HECA, HEXB, HHEX, HIBCH, HIGD1A, HINT3, HLTF, HMCES, HMGA1, HMGB1, HMGB2, HMGN1, HMGN2, HMGN3, HMGN4, HMMR, HNRNPA1, HNRNPA2B1, HNRNPA3, HNRNPAB, HNRNPC, HNRNPD,
HNRNPDL, HNRNPF, HNRNPH2, HNRNPH3, HNRNPK, HNRNPL, HNRNPR, HNRNPUL2, HOMER1, HOMER2, HOOK2, HPRT1, HPS3, HPS4, HS2ST1, HSBP1, HSD17B11, HSD17B12, HSD17B4, HSP90AA1, HSP90AB1, HSPA13, HSPA4, HSPA8, HSPD1,
HSPE1, IARS2, ICMT, ID4, IDE, IDH1, IDH2, IDI1, IER3IP1, IFI16, IFIT1, IFITM2, IGF2BP3, IKZF1, IKZF2, IL7R, ILF2, IMPA1, INCENP, INPP5D, INTS13, IPO11, IPO5, IPO7, IPO8,
IQGAP1, IQGAP2, IRAK1, IREB2, IRF2, IRF2BP2, IRS1, ISM1, ISOC1, ITCH, ITGA4, ITGB1, ITGB1BP1, ITM2C, ITPRIPL1, JARID2, JPT2, KANK2, KARS1, KATNBL1, KBTBD11, KCTD20, KDM1A, KDM2B, KHDRBS1,
KIAA0040, KIAA0930, KIAA1143, KIAA1586, KIF11, KIF14, KIF18A, KIF20A, KIF20B, KIF23, KIF2A, KIF4A, KIF5B, KIFC1, KIT, KLF13, KLF16, KLHDC3, KNSTRN, KPNA2, KPNA3, KPNA4, KPNB1, KTN1, KYAT1,
LAIR1, LAMP2, LANCL1, LAP3, LAPTM4A, LARP4, LBR, LDHA, LDHB, LDHD, LDLRAD3, LDLRAD4, LDLRAP1, LEF1, LEPROTL1, LGALS3BP, LGR5, LIG4, LIMS1, LIX1L, LMAN1, LMNB1, LNPK, LNX1, LOC112694756,
LPCAT4, LRIG1, LRPPRC, LRRC14B, LRRC20, LRRC58, LRRC8C, LRRCC1, LRRFIP1, LSM12, LSM14A, LSM5, LYAR, LYN, LYPLA1, LYRM7, MACIR, MAD1L1, MAD2L1, MAF1, MAGED1, MAK16, MAML2, MAML3, MANEA,
MAP2K6, MAP3K20, MAPK1, MAPK14, MAPK1IP1L, MAPK6, MAPK9, MAPKAP1, MAPKAPK2, MAPRE2, MAT2B, MATR3, MAZ, MBNL1, MBNL3, MCM3, MCM4, MCM6, MCM7, MCMBP, MCUB, MDH1, MEAF6, MED12, MED20,
MED21, MEF2A, MEF2C, MELK, METAP1, METAP2, METTL5, METTL9, MFHAS1, MFN1, MFNG, MGAT4A, MGAT5, MICU2, MIER1, MIS18A, MIS18BP1, MLLT10, MLLT11, MLXIP, MLXIPL, MMGT1, MMP12, MMS22L, MOB1A,
MOB1B, MOB4, MORF4L1, MPHOSPH6, MPP7, MPPED2, MPZL1, MRGBP, MRPL19, MRPL3, MRPL30, MRPL35, MRPL42, MRPL47, MRPL48, MRPL51, MRPS10, MRPS27, MRPS35, MSH6, MSI2, MSN, MT1G, MT1X, MTCH2,
MTDH, MTF2, MTFR1, MTHFD1, MTPN, MTREX, MYB, MYC, MYCBP, MYL12B, MYO1B, MZT1, NAA15, NAA50, NAALADL2, NADK2, NAE1, NAP1L1, NASP, NCAPD2, NCAPH, NCBP2, NCOA2, NDC1, NDRG3,
NDUFA5, NDUFAB1, NDUFC2, NDUFV2, NEK2, NEK6, NEK7, NELFB, NFIA, NIF3L1, NIP7, NIPSNAP1, NIPSNAP2, NIPSNAP3A, NLK, NLN, NLRC3, NMD3, NMI, NNT, NOL11, NOL4L, NOL7, NOLC1, NPM1,
NPR2, NR3C1, NRAS, NREP, NRIP1, NRM, NRN1, NSA2, NSG1, NT5C3A, NTHL1, NUB1, NUCB2, NUCKS1, NUDCD1, NUDT11, NUDT19, NUDT21, NUDT4, NUDT5, NUF2, NUP160, NUP43, NUP50, NUP88,
NUS1, NUSAP1, NXN, NXT2, NYNRIN, OAS2, OLA1, ORAI2, OSBPL8, OSBPL9, OSGIN2, OSTC, OTUD6B, OXCT1, P2RY8, PA2G4, PABIR2, PABPC1, PACS1, PACSIN2, PAFAH1B1, PAFAH1B2, PAG1, PAICS, PAIP2,
PALD1, PALS2, PAN3, PAPOLA, PAQR4, PARD3, PARP1, PARPBP, PAX5, PBK, PBX3, PCDHB11, PCGF5, PCGF6, PCLAF, PCMT1, PCNP, PDCD10, PDCD2, PDE4A, PDGFRA, PDIA3, PDIA6, PDIK1L, PDLIM1,
PDPK1, PDS5A, PDS5B, PDZD8, PEBP1, PEX2, PFKM, PFKP, PGAM4, PGAM5, PGBD5, PGK1, PGM1, PGM2, PGRMC1, PGRMC2, PHB1, PHF13, PHF23, PHF6, PHKB, PHLDB2, PHTF2, PI4K2B, PICALM,
PIGK, PIGN, PIGU, PIK3AP1, PIK3C2B, PIK3CA, PIK3CG, PIK3R1, PIK3R2, PIMREG, PIP4K2A, PITPNB, PJA2, PKM, PKN2, PKN3, PKP4, PLCG2, PLD4, PLEKHA2, PLEKHF2, PLIN3, PLIN4, PLK1, PLK4,
PM20D2, PMEPA1, PNRC2, POLE3, POLR1A, POLR1B, POLR1F, POLR1G, POLR2B, POLR3G, POMP, PPA1, PPA2, PPARA, PPIA, PPIP5K2, PPM1G, PPM1H, PPP1CA, PPP1CB, PPP1CC, PPP2CA, PPP2R1B, PPP2R5A, PPP2R5C,
PPP2R5D, PPP2R5E, PPP3CA, PPP3R1, PPP4R1, PPP4R2, PPP4R3B, PPP5C, PPP6C, PPP6R1, PPP6R3, PPT1, PRC1, PRDX1, PRDX3, PRDX5, PRELID1, PRELID3B, PRG2, PRIM1, PRIM2, PRKAR1A, PRKAR2B, PRKCI, PRKCZ,
PRPF38B, PRPF40A, PRPS1L1, PRR11, PRRC1, PRXL2B, PSAT1, PSD4, PSIP1, PSMA1, PSMA2, PSMA3, PSMA4, PSMA5, PSMA6, PSMB2, PSMB3, PSMC6, PSMD1, PSMD10, PSMD12, PSMD14, PSMD2, PSMD7, PSMG1,
PSRC1, PTBP3, PTDSS1, PTEN, PTGDR, PTGES3, PTGR3, PTK2B, PTMA, PTP4A2, PTPN11, PTPN18, PTPN6, PTPRA, PUM2, PUS7, PUS7L, PWP1, PXDN, PXMP2, PYGB, QKI, QRSL1, R3HDM1, RAB10,
RAB11A, RAB14, RAB18, RAB2A, RAB7A, RAB8A, RAB8B, RACGAP1, RAD21, RAD23B, RAG1, RAG2, RAI1, RALB, RALGPS2, RAN, RANBP1, RANBP9, RAP1A, RAP1B, RAP1GDS1, RAP2A, RASA2, RASA3, RASD1,
RASSF3, RB1, RBBP4, RBBP7, RBM12, RBM27, RBM3, RBMX, RBPJ, RCAN2, RCAN3, RCBTB1, RCC1, RCHY1, RCSD1, RECQL, REEP3, REEP5, REPS1, REST, RETREG1, RETREG2, RFC3, RFK, RFXAP,
RGS14, RHEB, RHOA, RHOH, RHOT1, RIC8A, RIDA, RIMS3, RIOX2, RIPOR2, RMI1, RMND5A, RNASE1, RNASEH2B, RNF130, RNF138, RNF139, RNF145, RNF2, RNGTT, ROCK1, RPA3, RPAP3, RPE, RPL22L1,
RPL4, RPL5, RPL7, RPL7L1, RPRD1A, RPS10-NUDT3, RPS3A, RPS4Y1, RRAD, RRAGD, RRBP1, RRM1, RRM2, RSBN1L, RSL1D1, RSL24D1, RSRC1, RTF1, RTN3, RTN4, RTN4IP1, RTRAF, RUMY1, RUMY2, RUNX1,
RUVBL1, RWDD1, RWDD4, SACM1L, SAE1, SAMD1, SAMD9, SAP30, SAPCD2, SAR1A, SARAF, SASH3, SASS6, SATB2, SCAMP1, SCML2, SCML4, SDHA, SDHD, SEC23A, SEC62, SEH1L, SELENOF, SELENOT, SEPHS1,
SEPTIN11, SEPTIN2, SEPTIN6, SEPTIN7, SEPTIN9, SERBP1, SERP1, SET, SF3A3, SF3B6, SFXN1, SGO2, SH3BGRL, SH3KBP1, SHCBP1, SHLD2, SHOC2, SINHCAF, SKA2, SLBP, SLC11A2, SLC16A1, SLC16A14, SLC18B1, SLC25A11,
SLC25A12, SLC25A21, SLC25A24, SLC25A32, SLC25A36, SLC25A40, SLC25A46, SLC25A5, SLC30A9, SLC38A1, SLC39A10, SLC39A6, SLC39A8, SLC44A1, SLC4A7, SLC71A1, SLC71A2, SLC8A1, SLK, SMAD1, SMAP1, SMARCA2, SMARCA4, SMARCA5, SMARCC1,
SMARCD2, SMARCE1, SMIM15, SMIM30, SMOC2, SNAP23, SND1, SNN, SNRNP40, SNRPD3, SNRPE, SNTB1, SNX2, SNX3, SNX4, SNX6, SOAT1, SOCS2, SOD2, SORBS1, SORT1, SOX12, SOX7, SP3, SPAST,
SPATS2L, SPCS1, SPCS2, SPCS3, SPG21, SPNS1, SPOPL, SPTBN1, SRFBP1, SRP72, SRP9, SRPK1, SRRD, SRRM1, SRSF1, SRSF3, SSB, SSBP2, SSR1, SSR3, ST13, ST6GAL1, STAG2, STAP1, STARD7,
STAU2, STIM2, STIP1, STK17B, STK24, STK26, STK38, STK39, STMN1, STRBP, STRN, STT3B, STX7, STYX, SUB1, SUMO1, SUMO2, SUPT16H, SUZ12, SYCP2, SYK, SYNC, SYNCRIP, SYNE3, TAC4,
TACC3, TADA1, TAF5, TAF9B, TAFA5, TALDO1, TAOK3, TAPT1, TARDBP, TBC1D14, TBC1D4, TBC1D5, TBC1D7, TBL1X, TBL1XR1, TCEA1, TCF12, TCF7L1, TCF7L2, TCL1A, TCP1, TDP1, TDP2, TERF1, TEX10,
TFAM, TFAP4, TFDP1, TFRC, TGFBR2, TGIF1, THAP11, THAP12, THAP4, THRA, THRAP3, TIMCC, TIPRL, TKT, TLE4, TLK1, TLR10, TM9SF2, TM9SF3, TMCO1, TMED10, TMED2, TMED5, TMED7, TMEM106B,
TMEM109, TMEM123, TMEM126B, TMEM131L, TMEM209, TMEM230, TMEM248, TMEM263, TMEM33, TMEM50A, TMEM65, TMEM97, TMOD3, TMPO, TMSB4X, TMX1, TNPO1, TOMM20, TOMM22, TOMM6, TOMM70, TOP1, TOP2A, TOP2B, TOPBP1,
TOR1AIP1, TPD52, TPGS2, TPI1, TPM3, TPMT, TPX2, TRA2B, TRAM1, TRERF1, TRIM25, TRIM8, TRMT10C, TRPM2, TRUB1, TSHZ1, TSLIG3A, TSLIG3B, TSPAN13, TTC3, TTC5, TTC7A, TTK, TUBA1A, TUBA1B,
TUBA1C, TUBB, TUBB4B, TUBGCP3, TWF1, TXN2, TXNDC5, TXNL1, TXNRD1, U2SURP, UBA2, UBA6, UBAC2, UBASH3B, UBE2B, UBE2C, UBE2D2, UBE2D3, UBE2E1, UBE2E2, UBE2E3, UBE2G1, UBE2J1, UBE2K, UBE2L3,
UBE2L6, UBE2N, UBE2V1, UBE2V2, UBE3A, UBL4A, UBQLN1, UBR7, UBTD2, UBXN2A, UCHL3, UCHL5, UCK2, UCP2, UGP2, UGT3A2, UHMK1, UHRF1, UNG, URI1, USP1, USP13, USP14, USP3, USP46,
USP7, UTP18, UXS1, UXT, VAMP7, VAPA, VBP1, VDAC1, VDAC2, VDAC3, VEZF1, VKORC1L1, VLDLR, VMA21, VPREB1, VPREB3, VPS26A, VPS35, VTA1, WAC, WAPL, WAS, WDHD1, WDR12, WDR41,
WDR76, WDR82, WIPF1, WTAP, XBP1, XPO1, XPO7, XPOT, XRCC4, XRCC5, XRCC6, YBX1, YEATS4, YTHDF2, YWHAB, YWHAE, YWHAG, YWHAQ, YWHAZ, YY1, ZBTB12, ZBTB2, ZBTB33, ZBTB47, ZC3H15,
ZCCHC7, ZDHHC2, ZDHHC20, ZEB2, ZHX1, ZHX2, ZMIZ1, ZMPSTE24, ZMYM3, ZNF107, ZNF148, ZNF185, ZNF207, ZNF217, ZNF22, ZNF395, ZNF608, ZNF639, ZNF664, ZNF792, ZWILCH
